Pkcα-Lsd1-Nf-Κb Cascade Crucial Inflammatory GSE100216 1
Mus musculus, Enrichr library RNAseq Automatic GEO Signatures Mouse

Study: GSE100216
Set type: genes differentially expressed between conditions of a GEO RNA-seq study

Up-regulated or higher (250):
Irf1, Mdm2, Stx11, Il27, Bcl2a1d, Eeig2, Gpr132, Birc3, Cish, Ralgds, Clcf1, Nfkb1, Foxp4, Bcl2a1a, Plek, Rab20, Mmp14, Rcsd1, Tiparp, Pvr, Slc7a11, Ifi205, Ifit2, Tnf, Ccl4,
St3gal1, Zfp263, Odc1, Nck1, Sde2, Bcor, Gpr85, Fpr1, Rnd1, Tnip1, Sod2, Jak2, Nfkbie, Baz1a, Gbp3, Zc3h12a, Gramd1a, Adora2a, Clic4, Cmpk2, Clec4e, Bcl3, Etv3, Ccl9, Srgn,
Slc7a2, Tnfaip3, Ddhd1, Lcp2, Rel, Cebpb, Dusp5, Rbpj, Ptpn23, Dusp2, Snx18, Acsl1, Bcl2l11, Btg2, Mmp13, Ccl7, Csf1, Slamf7, Ppp1r15a, Rhbdf2, Cdkn1a, Gpr84, Swap70, Btg1, Gm15280,
Nfkb2, Arhgef3, Ifrd1, Tnfsf9, Ifit1, Sowahc, Tfec, Noct, Sgk1, Kpna3, Il1a, Ccl2, Tlr2, Mapkapk2, Tasl2, Dnajb4, Itpkb, Vcam1, Isg15, Cxcl1, Thbs1, Ptgs2, Ppp4r2, Tank, Tnfrsf1b,
Trex1, Met, Mxd1, Txnrd1, Zc3h12c, Itga5, Cd83, Ankrd33b, Ccrl2, Plaur, Egr1, Cdc42ep4, Egr2, Plec, Nlrp3, Rcan1, Zswim4, Gbp5, Mtmr14, Dusp16, Phldb1, Irak2, Stk40, Nupr1, Ier2,
Ifih1, Gch1, Sqstm1, Maff, Cd44, Icam1, Rela, Tnfaip2, Mcl1, Phlda1, Rnf19b, Tnip3, Marcksl1, P2ry2, Acod1, C9orf72, Rasgef1b, Gdf15, Parp14, Cflar, Cdc42ep2, Hivep1, Errfi1, Hspa1a, Otud1,
Zfp36, Akna, Prdm1, Frmd6, Nfkbia, Cd40, Traf1, Ampd3, Dusp1, Nod2, Il1rn, Jag1, Relb, Cited2, Sdc4, Cav1, Rhob, Rsad2, Pim1, Fosl2, Bcl2a1b, Mefv, Rabgef1, Ccdc71l, Lpin2,
Csrnp1, Nfkbiz, Mki67, Tgm2, Aebp2, Peli1, Fnbp1l, Ier3, Slc2a6, Ehd1, Ctsc, Ptger4, Rnd3, Helz2, Marcks, Lcn2, Oasl1, Spata13, N4bp1, Junb, Oaf, Klf7, Sh3bgrl2, Kctd12, Sgms1,
Skil, Rab11fip1, Id2, Rapgef2, Slfn2, Slc44a1, Il17ra, Cd14, Ell2, H3f3b, Cpd, Cxcl10, Mllt6, Serpine1, Orai2, RP24-560O24.2, Pik3r5, Itgav, Abhd17c, Nfkbib, Cxcl16, Prag1, Cxcl2, Rap2b, Il1b,
Il10ra, Src, Kdm6b, Spred1, Hivep3, Pde4b, Ripk2, Trib1, Gadd45b, Malt1, Fam20c, Klhl25, Il10, Socs3, Jdp2, Ccl3, Klf6, Nfil3, Ets2, Rgs1, Gbp2, Arl5c, Icosl, C5ar1, Pcdh7

Down-regulated or lower (250):
2610008E11Rik, 5730409E04Rik, 6430548M08Rik, 9930111J21Rik2, Aatk, Abcg1, AC149090.1, Acot2, AI467606, Angptl4, Aph1c, Apobec1, Arhgap25, Arhgap27, Arid3a, Arl11, Arrdc2, Arrdc3, Atf7ip, Atmin, Atosa, BC005537, Bhlhe41, Bicra, Bid,
Bltp3a, Bmf, Brat1, Bsn, Card6, Casp2, Casp8ap2, Casp9, Ccdc127, Cd300lb, Cdk20, Cebpa, Cipc, Cln8, Cnr2, Crebrf, Cxcr4, Cyth4, Dbp, Dcaf5, Ddi2, Dedd2, Dgkz, Dhrs3, Dnmbp,
Dnmt3a, Dstyk, Dusp6, Dyrk1b, Eif2ak3, Enc1, Engase, Eno1b, Ep300, Ercc6, Etaa1, Fam53b, Fam78a, Fbxo21, Fbxo32, Fhip1b, Flcn, Fli1, Fnip2, Foxo3, Frmd4a, Gan, Gm10182, Gm10521, Gm20605,
GM42688, Gm4631, Gm5431, Gon4l, Gpr146, Gpr157, H6pd, Hhex, Hs1bp3, Iffo1, Iffo2, Il16, Inip, Irf2bp2, Itpripl1, Jmy, Kat14, Kcnj2, Kif21b, Klhl21, Klhl24, Klhl42, Kmt5c, Ldlrap1, Lhfpl2,
Lpar5, Lpar6, Lpin1, Lratd2, Lrrc14b, Lyl1, Maf, Mafb, Map3k1, Mapk7, Marchf1, Mast3, Maz, Med22, Mettl13, Mfsd12, Mindy2, Mknk2, Mlh3, Mlst8, Mnt, Mrgpre, Mrm1, Ms4a14, Mtmr10,
Mtmr3, Nanp, Narf, Natd1, Nfatc2, Nfic, Nhsl3, Nkiras2, Nlrx1, Nr2c2, Osbpl11, Osgin1, Patz1, Pdcd4, Pdik1l, Pdp1, Per1, Plekhg3, Plekhm1, Plekho1, Prmt2ip, Prr12, Prune1, Pwwp2b, Rab3il1,
Rab40c, Rapgef3, Rassf2, Rassf8, Rere, Rgs2, Rhobtb2, Rhoh, Rhov, Rnf144b, Rnf169, Rubcnl, S1pr1, S1pr2, Sack1f, Samd8, Sash3, Sesn1, Sgsh, Sh2d3c, Skp2, Slc26a11, Slc29a3, Slc30a1, Slc36a1,
Slc38a12, Snx30, Snx33, Socs6, Sp3, Sphk2, Spsb2, Stard8, Stoml1, Tab1, Tbc1d14, Tbc1d2, Tef, Tent5a, Tet3, Tfap4, Tfeb, Thbd, Themis2, Tifab, Tlr4, Tlr9, Tmem126b, Tmem140, Tmem229b,
Tmem268, Tmem51, Tmem86a, Tmem87b, Tmppe, Tnfaip8l2, Tnrc18, Treml6, Trim16, Trim65, Trim8, Trp53inp1, Tsc22d3, Txnip, Usf1, Vgll4, Vps18, Vps9d1, Wee1, Wfs1, Wipf1, Xpc, Ypel2, Zbtb1, Zbtb14,
Zbtb34, Zbtb38, Zbtb45, Zc3h12d, Zfp1006, Zfp120, Zfp157, Zfp266, Zfp282, Zfp292, Zfp316, Zfp362, Zfp36l2, Zfp395, Zfp398, Zfp467, Zfp60, Zfp646, Zfp652, Zfp709, Zfp710, Zfp810, Zfp90, Zscan26, Zscan29
